Set: BRD-K13087974_D3943_A375_6.0_h_10.0_um
Species: Homo sapiens
Database: Harmonizome dataset LINCS L1000 CMAP Signatures of Differentially Expressed Genes for Small Molecules
Set type: small molecule perturbation
Association: gene-small molecule associations by differential expression of gene following small molecule perturbation
Measurement: gene expression by L1000 assay

Increased expression (19):
- CHI3L1 (chitinase 3 like 1)
- SPTBN1 (spectrin beta, non-erythrocytic 1)
- TXNIP (thioredoxin interacting protein)
- MAGEA3 (MAGE family member A3)
- BCHE (butyrylcholinesterase)
- PPBP (pro-platelet basic protein)
- AQP9 (aquaporin 9)
- ASNS (asparagine synthetase (glutamine-hydrolyzing))
- PRAME (PRAME nuclear receptor transcriptional regulator)
- SERPINB3 (serpin family B member 3)
- EFS (embryonal Fyn-associated substrate)
- NETO2 (neuropilin and tolloid like 2)
- CCDC86 (coiled-coil domain containing 86)
- MAGEA6 (MAGE family member A6)
- PCK2 (phosphoenolpyruvate carboxykinase 2, mitochondrial)
- MME (membrane metalloendopeptidase)
- NIBAN1 (niban apoptosis regulator 1)
- HMGCS1 (3-hydroxy-3-methylglutaryl-CoA synthase 1)
- SNCA (synuclein alpha)

Decreased expression (46):
- 1060P11.3
- ADGRF5 (adhesion G protein-coupled receptor F5)
- ADIRF (adipogenesis regulatory factor)
- BLNK (B cell linker)
- CAV1 (caveolin 1)
- CEACAM6 (CEA cell adhesion molecule 6)
- CHGB (chromogranin B)
- CHST15 (carbohydrate sulfotransferase 15)
- CLIC4 (CLIC family member 4)
- COL10A1 (collagen type X alpha 1 chain)
- CPB1 (carboxypeptidase B1)
- CPE (carboxypeptidase E)
- DIPK1A (divergent protein kinase domain 1A)
- DKK3 (dickkopf Wnt signaling pathway inhibitor 3)
- DLK1 (delta like non-canonical Notch ligand 1)
- DLX2 (distal-less homeobox 2)
- DPYSL2 (dihydropyrimidinase like 2)
- EFNB2 (ephrin B2)
- ERG (ETS transcription factor ERG)
- GALNT3 (polypeptide N-acetylgalactosaminyltransferase 3)
- IGFBP5 (insulin like growth factor binding protein 5)
- IKZF1 (IKAROS family zinc finger 1)
- LGR4 (leucine rich repeat containing G protein-coupled receptor 4)
- MAN1A1 (mannosidase alpha class 1A member 1)
- MEF2C (myocyte enhancer factor 2C)
- MSLN (mesothelin)
- NPY1R (neuropeptide Y receptor Y1)
- NR4A2 (nuclear receptor subfamily 4 group A member 2)
- NRCAM (neuronal cell adhesion molecule)
- OAT (ornithine aminotransferase)
- PCSK1 (proprotein convertase subtilisin/kexin type 1)
- PDE4B (phosphodiesterase 4B)
- PDLIM3 (PDZ and LIM domain 3)
- RHOBTB3 (Rho related BTB domain containing 3)
- S100P (S100 calcium binding protein P)
- SERPINA5 (serpin family A member 5)
- SERPINI1 (serpin family I member 1)
- SH3YL1 (SH3 and SYLF domain containing 1)
- SOX9 (SRY-box transcription factor 9)
- ST6GALNAC5 (ST6 N-acetylgalactosaminide alpha-2,6-sialyltransferase 5)
- TCIM (transcriptional and immune response regulator)
- TOX3 (TOX high mobility group box family member 3)
- TSPAN13 (tetraspanin 13)
- TSPAN7 (tetraspanin 7)
- VCAM1 (vascular cell adhesion molecule 1)
- ZW10 (zw10 kinetochore protein)
